Silenced gene: ZEB2
Species: Homo sapiens
Database: CM4AI KOLF21J CRISPRi Gene Perturbation Atlas, Harmonizome

Up-regulated genes (252):
SPMIP6, SUCLG2, BMAL1, HIGD2B, CCDC175, HEPHL1, H3C14, PRDM1, TRPM1, NXPH4, MS4A12, MARCOL, VCX3A, PVALEF, UVRAG, SPATA22, C1orf232, GDA, ZNF441, CLIC5, RHOJ, RSPH10B, CLIC2, GREM2, SPDYE6,
OIT3, OVOL1, ARMC12, C17orf113, UST, TBX15, TBC1D26, P2RX1, MYO1A, PMP22, KIAA0825, PNLIPRP2, ENTPD3, MMAA, OR2A25, LRP2BP, MEIG1, LAMTOR2, ANKRD31, RRH, CCDC13, GPR78, GAD2, LYG2, SUSD2,
SIT1, TAS2R30, MRPL20, MUC5B, ITGA11, IL21R, RNF169, GOLGA8H, GOLGA8T, RSAD2, HMGCLL1, AGGF1, CPA2, BTK, TRIM46, PHACTR3, CEBPA, OR2A14, TWSG1, SCRG1, THRAP3, CSE1L, TTC22, MST1R, KCNF1,
PCDH20, LANCL3, SCML4, REP15, NGFR, ART1, ZNF90, MYEOV, SLC39A5, ASAH2, PRR22, TSNAXIP1, ATP6V1H, CD160, C1QTNF9B, CNDP1, TBXA2R, ATP1B3, MMP19, NLRP14, CCL22, CBR3, SLA2, FMO3, KLHL1,
TNFRSF19, FBXO40, HLA-DOB, EBF3, BIN2, SAMHD1, TBX10, SGK2, EDN1, SLX1A, WDR93, FAM209B, IGFL2, SPMIP1, PRSS36, TRIM71, UBE2U, OAS1, PLCB3, RBM23, SIX3, PPP2R5A, GNA14, SCN7A, TAF5,
LHX1, PLA2G10, PI16, PGM5, PDE6A, GSTT2, MRPL53, ZAN, TERF2IP, H4C4, MYOCOS, PRRC1, ATOH8, PRTN3, NTRK1, PPT2, CCNA1, ARMH2, CRHBP, TMEM176A, PCDHB13, SMIM10L2B, ZNF835, OPRL1, HMCN1,
TCAP, CEACAM20, NYX, DUSP8, AMER2, GAP43, MISP, CALR3, BCAS1, SULT1A2, GYPB, RFPL2, ANKRD55, NPAP1, TMPRSS11F, H2BK1, EXT2, SPEGNB, MAPK8IP2, OR52E5, KRTAP13-4, ERFE, KLK6, LSP1, TRIM15,
TGM5, OXT, SNTN, SYT5, PHETA1, NPPB, NPFF, HGD, MAGEA4, ANKRD36C, TVP23B, ERG28, CRB1, METTL25, KCNE1, LCN12, ARHGEF38, POU2F3, GABRA4, FAM222A, ADRA1A, LILRB3, RBM44, PPP1R3D, IL22RA1,
SIX2, FAM110B, IZUMO1, OR10AG1, CHST5, PATL1, DCAF16, STARD3NL, CDH9, CFAP299, PRAM1, SPAG6, TAS2R31, B3GNT7, IDI2, SCN3A, TRPV6, PGM1, CALCA, UTS2B, ART4, EMCN, ARHGAP30, GDF6, STX1A,
TIGIT, CIST1, TMEM271, EFHB, OR2A42, ACE2, DAP3, SELPLG, AVP, LAMB4, NDP, IL12RB1, HSPA13, BFSP2, GPR26, TEX11, SPI1, TEX52, ZNF575, DQX1, ACCSL, TUBA4B, CH25H, ICAM1, PROZ,
MT1H, AKAIN1
